Gene set: CPC006 A673 6H-tipifarnib-p2-10.0
Species: Homo sapiens
Database: Enrichr library LINCS L1000 Chem Pert
Set type: genes differentially expressed after treatment with a drug or compound
Resource: https://clue.io/

Up-regulated or higher (87):
SPICE1 PLXNB1 NMT1 CLPX CDK10 BRF2 IFNA2 KLF3-AS1 RECK PLS3 SRPK3 PHC1 ASPN AOX1 SPPL2B HSPA13 ECEL1 MTMR7 SIGLEC8 EP400 CACYBP AK2 ARHGAP28 TJP1 ATP1B1
RFPL2 APOC4 MAP2K2 CDKN1A ZSCAN32 NCR3 CBFA2T2 SLC30A10 SERPINB3 PLXNA1 BATF MAP4K5 ARID3B CHRDL1 ARL4D OR2W1 DLGAP4 CEP57 PPIA ACTB SLC3A2 HOXD12 SLC29A1 GNB5 CR2
KCNK7 DSG2 BBX CDC14B NOTCH1 KIAA0319L LAX1 PLP1 PTPRA ABAT BNC2 PLSCR2 NAXD ARFGAP1 CYP2A7 NUS1P3 KRT84 GPC4 ITFG2 RIMS2 ATP5F1E AGAP2 PRKCI SSTR3 ASGR2
SLC38A6 DLGAP2 NIPSNAP1 RPL18 UTP25 CEP97 AAGAB RPA1 STAMBP EDA2R CA12 DLGAP1

Down-regulated or lower (42):
AAK1, ABHD2, ATG9A, AVEN, CALU, CEP104, CLU, CORO1A, CSGALNACT2, CXCL3, CXCL5, CYB5B, DDX18, DKK3, DNTTIP2, EFNB3, EIF2B3, EIF4B, ENOSF1, FAM120A, FBXO5, FBXW4P1, FUBP1, GRK6, GUF1,
HDGFL3, HFE, ITCH, KEAP1, MIA2, NALF2, NOS2, PHGDH, RB1, SGF29, ST8SIA3, STX1A, TBC1D1, TERF2IP, TOX4, TP53BP2, ZNF10
